# Prestwick-685-6043

Organism: Homo sapiens
Source: Harmonizome dataset CMAP Signatures of Differentially Expressed Genes for Small Molecules
Set type: small molecule perturbation
Association: gene-small molecule associations by differential expression of gene following small molecule perturbation
Measurement: gene expression by microarray

Increased expression (99):
C4BPB, PDE10A, FBXO46, ACSL4, TNFRSF25, RUNDC3A, FGF1, NR2E3, ARHGAP4, RGS4, TAPBP, HTR1B, FABP4, ZFPL1, PCDHB13, AGFG2, SOCS7, CYLD, LAMP1, NUDC, CXXC4, CHN2, DNAI2, GNA15, GSTT4,
TIMP3, ZNF589, ABCB9, PRR34, TMX4, POLM, TNXB, IFNA17, THBS1, RASGRF1, ZNF137P, TAOK2, FAM182B, PBXIP1, VAV2, GABRR2, MYL10, HGFAC, RPH3A, ZBTB22, OLR1, IFT27, CYP1A1, AKAP13, LTBP4,
RARA, HPSE2, PPP2R3B, IL9R, FN1, RASA3, PTPRJ, TBX2, CLCN7, CAMK4, ERO1B, TNFSF10, SLC12A4, CYP24A1, CEACAM1, KLRG1, SORBS1, PDCD2, OR2B6, NPR1, TRPM3, TENT5C, SLC1A7, NDRG2, CYP1B1,
LPCAT4, PMEL, MLANA, ADAM23, MS4A6A, ICAM1, GABBR1, PVR, HLF, HNF4A, FUT6, PRKG2, MYH15, HR, SVIL, CDHR2, CFAP70, SERPINF1, RAB3B, CRYGD, IVL, PARP8, LAMB4, PCSK6

Decreased expression (100):
ARRB1 SEMA4A ZFHX4 STIMATE RHPN1-AS1 VPS9D1 FRS2 VASH2 KCNF1 KREMEN2 ADCY7 NOD1 RASSF2 FKBP1B BFSP1 USP36 PIP5K1C C8orf44 KLHL26 MCOLN3 FOXI1 HOXC10 SLC25A21 TRAPPC13 GFPT2
LPXN CTSF ANKFY1 ALS2CL FAM76A ASAP1-IT1 NUP62CL CCT6B POLR1F TRAPPC14 KIF13B TRIM21 ERCC5 CATSPERZ DNMT3A GUSBP3 USP20 DAPP1 GPR21 TCHH RGS2 FRK NPIPB3 PIM1 PLEKHB1
ZDHHC11 TMEM53 PCDHA5 SPRYD7 PLEKHO2 STRA6 H2AC13 RIN2 TGFB1I1 CRELD1 FAM169A LMX1B SLC35C1 ACTL8 ENO2 ACAD10 H2AC11 RHOBTB2 AKR1B1 USB1 HOXB2 AIRIM CCDC85C GNG4 GARRE1
ZNF862 MAP1S GTF2A1 VGF NOL10 ATP8B2 KLHL28 TDRKH DNM3 CBL HINFP ZNF573 ZNF428 DIXDC1 CYP2R1 ZBED1 YY2 CENPO RAB3IL1 EFNA3 ZNF516 NECTIN3 TRAF6 DNAJC3 SLC5A5
